# CPC020 MCF7 24H-mefloquine-10.0

Organism: Homo sapiens
Source: Enrichr library LINCS L1000 Chem Pert
Set type: genes differentially expressed after treatment with a drug or compound
Resource: https://clue.io/

Up-regulated or higher (15):
RFC5, PKP3, PPP2R5D, CTRB2, ATN1, ALMS1, DSG2, ADCY2, HNRNPH2, ITGA8, PTK2B, ZNF83, ZNF821, VIPAS39, CCL18

Down-regulated or lower (6):
- ALDOA (aldolase, fructose-bisphosphate A)
- CLEC1B (C-type lectin domain family 1 member B)
- DAXX (death domain associated protein)
- PLEKHH3 (pleckstrin homology, MyTH4 and FERM domain containing H3)
- REEP4 (receptor accessory protein 4)
- ZNHIT3 (zinc finger HIT-type containing 3)
